Gene list: Regulation Fgf2-Induced Gyrification Brain GSE70814 1
Species: Mus musculus
Database: Enrichr library RNAseq Automatic GEO Signatures Mouse
Study: GSE70814
Set type: genes differentially expressed between conditions of a GEO RNA-seq study

Up-regulated or higher (250):
Cibar2, Kirrel2, Sp5, Whrn, Pygl, Six3, Sulf1, Sowaha, Tmem47, Tppp3, Ephb1, Lrrc46, Cdkn1a, Fyb1, Cdc20b, Aldh1a3, Folr1, Rem2, Apbb1ip, Cpne5, Cd83, Olig1, Fzd5, Flywch2, Shisa8,
Ccdc146, Dlk1, Hrh3, Calml4, Gad2, Resp18, Rgs16, Ak8, Insm2, Carhsp1, Armc3, Dnah7b, Th, Mbnl2, Dio3, Fhad1, Slc14a2, Slc10a4, Kcnh2, Cfap126, Iqub, Pxdc1, Stra6, Glyctk, Zic4,
Gstp1, Dynlrb2, Pltp, Ccno, Abat, Arl4c, Serpine2, Grm4, Tubb2a, Capn6, Fcgr3, Iqcg, Pdpn, Dpysl4, Galnt10, Spon1, Slc27a2, Lxn, Ankrd23, Cnpy1, Cxxc4, Atp5mc1, Pierce1, Peg10, Rbm47,
Hpgds, Cox6b2, Nefm, Stk33, Irs2, Barx1, Prox1, Cfap144, Bsx, Rsph4a, Nphp1, Tmem132d, Bmp5, Zic3, Rpsa-ps10, Nkx6-2, Abcg8, Plxnc1, Wfikkn2, Cimap3, Lrp2, Arl4a, Syne1, Dlx6, Fgf3,
Id3, Fezf1, Dnajb13, Has3, Epyc, Clxn, Igfbp5, Ascl1, Zfhx3, Nap1l5, Clic6, Rspo3, Parp8, Mlf1, Ubxn10, Slc16a10, Lrrc23, Onecut2, Id1, Clybl, Dlx5, Smoc1, Gpr50, Nalcn, Eno4,
Pipox, Megf11, Ptch1, Ret, Zic5, Ecel1, Cfap69, Fam222a, Fgf14, Klhl13, Alx1, Ebf3, Clu, Stk32c, Man1c1, Vta1, Cdh22, Lhx8, Slc18a2, Sgce, Metrn, Sp9, Itga3, Nkx2-3, Gpr156,
Mbip, Irs4, Rxrg, Ebf1, Adgrv1, Zic1, Nefl, Ntn1, Zfp503, Olig2, Lgr4, Pou3f4, Shh, Rgl3, Ano1, Fam163a, Nol3, Vat1l, Gpr34, C1qb, Pitx2, Fgf15, Gmnc, Lmo2, Nr2f2,
Fam161a, Isl1, Ctss, Sdk2, Rsph1, Trpm3, Mcidas, Vstm2a, Dtna, Klhdc7a, Klhdc8b, Stra6l, Drc7, Gdf5, Nrip1, Gli1, Lmx1a, Asb4, Egfem1, Ssc5d, Tcerg1l, Ttc12, Meis1, Dmrtb1, Rspo2,
Pnoc, Ptprt, Gsx1, Gdpd2, Dnai3, Lhfpl7, Pax3, Zcchc12, Ptprn, Atp1b1, Scn9a, Selenop, Ptprn2, Foxa1, Slc32a1, Cfap206, Abcg5, Pcp4l1, Pbx3, Rasa4, Rgs8, Lrrc34, Mapk15, Ccdc180, Adamts1,
Lpcat2, Pax1, Slit2, Thsd7a, Minar2, Tbx15, Wnt5a, Tmtc2, Chrna4, Ptch2, Nkx2-1, Tmem130, Rgs2, Onecut1, Zic2, Pax5, Gpr88, Foxj1, Nab2, Aifm3, Otx2, Prelp, Gad1, Tshz2, Cacna1g

Down-regulated or lower (250):
Ndrg2, Ctnnd2, Drc11l, Vat1, Bcl9l, Aacs, Gm10039, Tenm4, Pdcd4, Chst15, Mamld1, Fam131b, Gatad2b, Gtf3c1, Neurog2, Slc15a2, Prex1, Klf13, Nfix, Actr3b, Sesn1, Enpp4, Nfatc4, Pgm5, Neurod4,
Pgap1, Cdon, Scrn1, Abcd2, Spen, Garem2, Dennd5a, Shmt2, Efnb2, Pex19, Gpc1, Pold1, Ebf4, Kif26b, Stk40, Cdh4, Etl4, Ctif, Rprm, Klhl29, Tshr, Tnrc18, Ccnd2, Lyve1, Polg,
Rcor2, Siah3, Cpxm2, Srl, Snn, Cdo1, Aldoc, Prr36, Emx1, TMEM28, Cecr2, Arhgef7, Tmem177, Ppp6r1, Hif3a, Thbs2, Syne2, Creb5, Ubqln4, Ppp2r2b, Lnx2, Sfxn5, Rab3d, Rnf26, Ift140,
Ttc9c, Rab6b, Eomes, Zfp652, Alcam, Tfap2c, Inhbb, Boc, Lancl3, C1qtnf3, Spire1, Rlbp1, Heg1, Phf8, Serping1, Emid1, Ccdc88c, Itga11, Insm1, Col6a2, Vangl2, Sema4d, Sall1, Epha4, Ncor1,
Sbsn, Zc3h13, Dab1, Atf7ip, Urgcp, Cic, Klhl25, Pou3f3, H2bc21, Mn1, Prelid3a, Cdk17, Mfap4, Tbc1d4, Rpsa, Neurog1, Jrk, BC052040, Wnt7a, Igsf8, Tbr1, Nat8l, Wdtc1, Sox6, Col1a2,
Erc1, Mmp15, Bcl7a, Ddit4, Sox9, Sema5a, Pxylp1, Kctd6, Dapk1, Masp1, Foxn3, Kat6b, Phf20, Rnf157, Dennd11, Sec14l1, Sphk2, Ttyh1, Actn3, Nxph4, Akna, Kbtbd11, Sox3, Acaa1a, Rtn4rl2,
Col1a1, Pdk2, Prdm2, Bbx, Tcf4, Map1a, Aff3, Trak1, Kdm5c, Kcnj3, Scara5, 2900026A02Rik, Dcc, Ttyh3, Thtpa, Bcr, Ptpru, Akt3, Stox2, Efs, Celsr1, Bmpr2, Sfrp1, Pax6, Mpp2,
Pappa2, Igsf9, Col8a2, Nfia, Pcdhga11, Ccn4, Nhlh1, Gna14, Cbfa2t2, Igsf11, Ahcy, Foxo4, Rhbdl3, Tacr3, Ypel2, Tmem151b, Klhl5, Natd1, Sbk1, Cpz, Plch2, Numa1, Slc17a7, Fmod, Slc16a14,
Limch1, Ccdc177, Slc39a11, Creb3l1, Itpk1, Pde1b, Dct, Fam168a, Ube3b, Usp3, Pag1, Bcl11a, Vash1, Rgs20, Rbpj-ps3, Samd1, Lzts1, Ago1, Cnr1, Shisa2, Fam234b, Vps37c, Crlf2, Kif13b, Mpped2,
Kdm2b, Gon4l, Pik3c2b, Pcx, Pamr1, Plce1, Helz, Prkd1, Gab1, Sorl1, Rtl6, Tbc1d10b, Slc38a1, Col6a3, Nr2e1, Adcy3, Nuak1, Tkt, Cemip, Peli2, Plcxd2, Aqp1, Kcnj10, Rai14, Celsr2
